Organism: Homo sapiens
Source: Harmonizome dataset Tahoe Therapeutics Tahoe 100M Perturbation Atlas
Set type: drug perturbation
Association: gene-drug perturbation associations by differential expression of gene following drug perturbation
Measurement: gene expression by RNA-seq

Increased expression (100):
MYH9, ADM, HSP90AB1, AKAP12, SOD2, TMSB4X, COL6A3, HDAC9, SPTBN1, EEF2, HIVEP2, SCD, SFTPA2, RND3, VMP1, ABCA1, KCNMA1, RB1CC1, CENPF, APP, HERC4, LDHA, AKT3, AFF4, VEGFA,
MACF1, FLNB, PLOD2, CD164, VCAN, HNRNPA2B1, NPM1, CD44, VIM, PDE10A, CANX, ENO1, DST, ANLN, OSBPL8, PHF3, HNRNPA1, PPP1R15A, SPAG9, EIF1, ARRDC3, AFDN, PKM, RPL4, JMJD1C,
EEF1A1, IGFN1, LAMC1, SERINC1, TOP2A, SRRM2, AKAP9, ERRFI1, ATP13A3, SLC38A2, CDK19, NGLY1, RBM6, ARL6IP1, OGA, AFF3, RPS3, APLP2, USP9X, PCBP2, MKI67, HUWE1, SPTAN1, PICALM, LRRFIP1,
C3, IQGAP1, CEP250, ZNF451, RPL41, SMG1, SPARC, CSDE1, PPFIBP1, YWHAG, HLA-E, FNIP1, SQSTM1, PRRC2C, FMNL2, CALR, SDC4, COL6A2, OPTN, ATP2B4, YWHAZ, TPM3, EZR, EIF2S3, ITPR3

Decreased expression (100):
- GAPDH (glyceraldehyde-3-phosphate dehydrogenase)
- BICC1 (BicC family RNA binding protein 1)
- IER3 (immediate early response 3)
- FTL (ferritin light chain)
- EXT1 (exostosin glycosyltransferase 1)
- NDRG1 (N-myc downstream regulated 1)
- TMSB10 (thymosin beta 10)
- GPC6 (glypican 6)
- HSPA5 (heat shock protein family A (Hsp70) member 5)
- IFIT2 (interferon induced protein with tetratricopeptide repeats 2)
- GNAS (GNAS complex locus)
- EGR1 (early growth response 1)
- SERPINE1 (serpin family E member 1)
- RPS6 (ribosomal protein S6)
- HLA-B (major histocompatibility complex, class I, B)
- HMGA1 (high mobility group AT-hook 1)
- NFKBIZ (NFKB inhibitor zeta)
- IMMP2L (inner mitochondrial membrane peptidase subunit 2)
- RPL35A (ribosomal protein L35a)
- GLIS3 (GLIS family zinc finger 3)
- ERO1A (endoplasmic reticulum oxidoreductase 1 alpha)
- UGCG (UDP-glucose ceramide glucosyltransferase)
- CADM1 (cell adhesion molecule 1)
- ICAM1 (intercellular adhesion molecule 1)
- FNDC3B (fibronectin type III domain containing 3B)
- LOC112694756 (uncharaterized LOC112694756)
- RPL9 (ribosomal protein L9)
- COL1A1 (collagen type I alpha 1 chain)
- TGFBI (transforming growth factor beta induced)
- ARF4 (ARF GTPase 4)
- TIMP2 (TIMP metallopeptidase inhibitor 2)
- SOX5 (SRY-box transcription factor 5)
- RPS8 (ribosomal protein S8)
- RPS24 (ribosomal protein S24)
- ZNFX1 (zinc finger NFX1-type containing 1)
- TFG (trafficking from ER to golgi regulator)
- RPLP2 (ribosomal protein lateral stalk subunit P2)
- COL5A1 (collagen type V alpha 1 chain)
- TENM2 (teneurin transmembrane protein 2)
- PARP14 (poly(ADP-ribose) polymerase family member 14)
- DEK (DEK proto-oncogene)
- WTAP (WT1 associated protein)
- P4HB (prolyl 4-hydroxylase subunit beta)
- RPS19 (ribosomal protein S19)
- CTSD (cathepsin D)
- SLC8A1 (solute carrier family 8 member A1)
- RPLP1 (ribosomal protein lateral stalk subunit P1)
- FRMD4A (FERM domain containing 4A)
- MX1 (MX dynamin like GTPase 1)
- RPL13A (ribosomal protein L13a)
- RTN4 (reticulon 4)
- NCOA7 (nuclear receptor coactivator 7)
- RIGI (RNA sensor RIG-I)
- ZMYND8 (zinc finger MYND-type containing 8)
- S100A9 (S100 calcium binding protein A9)
- HIF1A (hypoxia inducible factor 1 subunit alpha)
- ARPC2 (actin related protein 2/3 complex subunit 2)
- VCL (vinculin)
- RPS21 (ribosomal protein S21)
- IFI6 (interferon alpha inducible protein 6)
- QKI (QKI, KH domain containing RNA binding)
- SRGN (serglycin)
- HLA-C (major histocompatibility complex, class I, C)
- FMR1 (fragile X messenger ribonucleoprotein 1)
- ACTG1 (actin gamma 1)
- RRBP1 (ribosome binding protein 1)
- CALD1 (caldesmon 1)
- EDIL3 (EGF like and discoidin domains 3)
- B2M (beta-2-microglobulin)
- RPS15 (ribosomal protein S15)
- ISG15 (ISG15 ubiquitin like modifier)
- BNC2 (basonuclin zinc finger protein 2)
- ACSL3 (acyl-CoA synthetase long chain family member 3)
- DDX17 (DEAD-box helicase 17)
- XAF1 (XIAP associated factor 1)
- AP3B1 (adaptor related protein complex 3 subunit beta 1)
- STAT1 (signal transducer and activator of transcription 1)
- ERBIN (erbb2 interacting protein)
- FOSL1 (FOS like 1, AP-1 transcription factor subunit)
- ZMIZ1 (zinc finger MIZ-type containing 1)
- PDIA3 (protein disulfide isomerase family A member 3)
- AHNAK (AHNAK nucleoprotein)
- TMEM123 (transmembrane protein 123)
- PDE4D (phosphodiesterase 4D)
- NRP1 (neuropilin 1)
- FLNA (filamin A)
- JAK2 (Janus kinase 2)
- SLC22A4 (solute carrier family 22 member 4)
- CCNL1 (cyclin L1)
- KLHL5 (kelch like family member 5)
- SLC35F3 (solute carrier family 35 member F3)
- SEC24D (SEC24 homolog D, COPII component)
- IFITM3 (interferon induced transmembrane protein 3)
- SEPTIN7 (septin 7)
- NFE2L2 (NFE2 like bZIP transcription factor 2)
- HSP90AA1 (heat shock protein 90 alpha family class A member 1)
- TRIM22 (tripartite motif containing 22)
- RPL36 (ribosomal protein L36)
- PTMA (prothymosin alpha)
- HSP90B1 (heat shock protein 90 beta family member 1)

Gene list: 5-Azacytidine_SNU-423
5-Azacytidine perturbation in SNU-423 cell line (Tahoe Therapeutics)
